Organism: Homo sapiens
Source: CM4AI KOLF21J CRISPRi Gene Perturbation Atlas, Harmonizome

Up-regulated genes (201):
ABHD16A, ACOT1, ACP4, ACTR3C, ADAM2, AGO3, ALDOB, ALK, ALKBH3, AOC1, AQP4, ARHGAP40, ARSH, ATP13A5, BANK1, BCKDHB, BCO1, BIRC7, BRINP3, BTK, C18orf63, C1orf50, CAMLG, CAPN9, CARD9,
CASQ1, CBX2, CCDC163, CCDC197, CCDC3, CD79A, CEACAM1, CFAP45, CIMIP4, CLDN5, CNPY2, COL6A5, CPPED1, CYP2A6, CYP2C19, CYP4A22, DGAT2L6, DNAAF6, DNMT3L, DTHD1, DTWD2, DUSP29, DUSP8, EBLN1, ECSIT,
EIF4A2, EMP1, ENTPD3, ERICH2, ETV7, EVI2A, FADS6, FAM117B, FAM199X, FITM1, FOXG1, FYB1, GADL1, GBP4, GJA9, GJB4, GLCCI1, GLRB, GNRH2, GOLGA8M, GOPC, GPR158, GPR22, GPRC5A, GSTM5,
GSTT2, H1-8, H2AC25, H2BC1, HHLA2, HIGD1C, IL17B, IL18R1, IL22RA1, IL26, IL2RA, IL5RA, KCNC2, KCNJ4, KCNJ5, KHDC3L, KRT76, LEP, LEPR, LIN7C, LST1, LUZP4, LY6K, MAB21L1, MEIKIN,
MEP1A, MEPE, MESP1, METTL21A, MKNK1, MMEL1, MS4A3, MS4A6E, MTIF2, MUCL3, MYOZ2, MYPN, NANOS2, NEU4, NFAT5, NIM1K, NOD2, NPIPB15, NT5C1A, OCM, OR1R1, OR51A7, OR8G5, PAGE2B, PCDHB11,
PCDHGA2, PDF, PDIA3, PEAK3, PGR, PNPLA1, POPDC2, PPP1R1C, PRM2, PROC, PTGFR, PUM1, RAB5B, RAET1E, RASSF3, REELD1, RGPD3, RIPOR1, RNF113B, RNF152, RNF180, RNF183, RPEL1, RPS24, RS1,
RTL9, SASH3, SBK3, SCAND3, SCNN1B, SELP, SERPINA10, SERPINA11, SH2D6, SHOX2, SLC13A2, SLC25A31, SLC25A6, SLC5A1, SLC9A6, SNAI2, SOHLH1, SOWAHB, SPAG5, SPATA46, SPDYC, SPINK6, SULT1A4, SUN3, SVOP,
SYNRG, TACR2, TAL2, TAS2R1, TBC1D10C, TBXA2R, TCERG1L, TDP2, TEK, TM4SF20, TMEM126B, TMOD4, TNFRSF6B, TNRC18, TRIM7, TRPM6, TRPM8, TSGA13, TSPAN1, TWIST1, USH1C, VASH1, WNT2, XAF1, ZNF184,
ZNF324

Silenced gene: ZNF695
